# ZNF496

Organism: Homo sapiens
Source: CM4AI KOLF21J CRISPRi Gene Perturbation Atlas, Harmonizome

Up-regulated genes (220):
ROPN1L HHIPL2 AOC1 CDKN2A RGL2 WNT16 OR52E5 ALAS2 KCNA5 MYH1 SLC10A5 NCBP3 LPIN3 SKA2 RNASE6 OR7C1 ZFYVE16 CCL5 FIGLA C1QTNF6 C16orf95 NPIPA7 COX8A CYP26C1 KCNS1
LUZP4 NCF1 PCDHB4 TMC6 AMER3 GLYAT PAX6 PRSS21 CIMIP2B GJC2 LAMP5 SLC9C2 SPX MAP3K7CL PRKAB1 MPIG6B PRRX1 PNMA6F GRIA2 DMRTB1 WFDC8 ZNF593OS CELA1 LAMB3 WFDC6
INPP4A CALHM1 CSF3R GH1 CZIB AKR7A3 AFDN SLC34A1 TRPM5 PMCH WDR24 F5 GAGE10 HSPB1 ZNF619 SIGLEC15 IL23R HYPK NDUFB2 CYP2C18 PADI6 CCDC38 CD177 OR2AG1 FAM167B
GLCE RPAP2 LCOR GFI1B SESN1 RUNX3 ZC3H12D ZAR1 POM121L2 LCT WNT9B GPR75 SHE GPR151 PPIL3 COX6C PRR29 SCGB3A1 CHST14 GABRR2 CHRNA1 PEAR1 CHRNB3 PLA1A CELA3B
ZNF451 SH3TC1 NR5A1 TGM7 F2RL3 ERMN AKIRIN1 LRRC8B CD80 ALOX5AP KCNK18 SREBF2 SERPINB11 GSC2 KLHL35 NCF2 ATP13A5 EPHA10 KCNF1 MICOS13 LHFPL2 RAB3GAP2 SLC5A8 DNAJC22 ABT1
ASB15 NDST4 OR10AG1 MAEL ZNF850 RGPD3 LMO1 SH2D1A EMC10 ENG VN1R1 SPATA31E1 PIGZ ATOX1 ERICH6 TSPAN18 CD5 SLC38A3 XCL1 SERPINB4 SIDT1 EDAR OOSP4A SMPD1 TECTA
TMPRSS5 GPR55 AVIL CARD16 HEMK2 HYOU1 XYLT1 VIT SPDYE9 SPDYE11 TPR LMNTD1 SPATA3 HMGB4 UGT2B4 POTEI KLLN PAGE2B OR1D2 MICU3 LIF GOLGA8R ASNSD1 CD22 GJB3
PCSK9 C1orf141 PRICKLE2 PCGF3 SUPT20HL1 SLC16A11 ADSS2 PEX11B KHDC1L SIM1 PRRT1B TCEAL3 OOSP1 MAP2K6 SLC26A4 TSSK4 PDE6A HINFP JAML SLC22A7 UBXN4 HIGD1C CIB4 OR4F17 IL36G
ABCG4 ANKS4B NXPE1 ASB12 CAMK2A IRGM SPACA5 LTF SNAI2 PLVAP CAVIN3 ANKRD2 CAMK2B IKZF1 ITFG1 RNASE9 VAV1 TPP1 ITGB2 THAP5
